# CPC005 HCC515 6H-cercosporin-10.0

Organism: Homo sapiens
Source: Enrichr library LINCS L1000 Chem Pert
Set type: genes differentially expressed after treatment with a drug or compound
Resource: https://clue.io/

Up-regulated or higher (94):
BMP2K, ARHGAP28, CDK5R1, AMZ2, ADAMTS7, NOP14-AS1, BBS4, SRPK3, AMDHD2, ESR1, RAD51C, PHKB, CAPG, POP5, ARHGAP25, ADCY2, NRP1, CDH3, ABCA5, ANGPT2, HSD17B11, HEBP1, RNASEH2A, TACC2, CALU,
WASHC3, NR3C2, CEP76, PTK2B, APEH, CCR9, POLR3F, JPT2, SH3BP5, GEMIN4, ATXN10, MAPRE3, FKBP4, OR2B2, PODXL, CRCP, ATP5F1D, SLC38A6, COPZ2, COX16, XYLB, ATP2A3, ABCA6, GLP2R, PLXNB1,
SPPL2B, RFX1, UBQLN2, ASAP2, RFPL2, SLC30A10, CYLD, IL27RA, IL13RA1, ELK4, NR3C1, ATXN1, RAB11FIP2, CEP97, APOE, UTP14A, IPO7, PLXDC1, ATP1A1, CCDC92, CCNF, ATP2C1, SLC22A1, C6orf62, HADHA,
FAM168A, ASRGL1, SYK, RPL31, DSG2, NRG1, ABCF2, SOX11, CCL25, NMT1, ENDOU, PLXNA1, LIMCH1, FBXL12, MAIP1, HNF4G, SLC27A3, C5, LDAH

Down-regulated or lower (94):
ABL1, ADCK2, AKIRIN2-AS1, ALOX5AP, APOL5, APPBP2, APRT, ARFIP1, ARHGAP32, ARHGAP33, ARID4B, ARSD, ATXN7L1, BICD2, BTD, BTN3A1, CAD, CALM1, CASK, CCND2, CD24, CD80, CIZ1, CLDN11, CLEC7A,
CLTA, COL11A1, COL4A3, COPS7B, COX7C, CREBBP, CSGALNACT2, CTDP1, DDX19A, DENR, DIMT1, DYRK1B, EIF4G1, EIF5A, ERG28, FBRS, FPGS, GM2A, GPATCH3, GRM1, GUF1, HBB, ID3, IFT74, IGF1R,
IGFBP1, IPPK, ITGB5, ITIH4, KIF18B, KIF3B, KIR3DL1, KLHL26, LAMP2, LARP1, LMX1B, MCTP1, MPP3, MTHFD2, NAV2, NRCAM, NRSN2, NRTN, OAZ2, ODR4, OR10J1, PER2, PLPP1, PRUNE1, PSORS1C2,
PTMA, ST8SIA3, STAT5B, TALDO1, TOMM34, UBE3C, VCL, ZNF274, ZNF407, ZNF783, ZNF787, ZNF79, ZNF821, ZNF83, ZNF862, ZNHIT2, ZNHIT3, ZNHIT6, ZSCAN12
